Organism: Mus musculus
Source: Enrichr library Drug Perturbations from GEO
Set type: genes differentially expressed after treatment with a drug or compound
Resource: http://www.ncbi.nlm.nih.gov/geo/

Up-regulated or higher (78):
1110046J04Rik, 2810025M15Rik, 3000002C10Rik, 3110039M20Rik, 6030468B19Rik, Areg, Arhgdib, Arl6ip5, Arpc4, BB283564, Cd34, Cd99, Cdkn3, Cgref1, Coxfa4, Csrp1, Ctxn1, D930050J11, Dcxr, Decr2, Eif6, Eps8, Fkbp8, Gjb4, GM19974,
Gm2223, Gm2710, Gpr137b, Hmgb1l, Hmgn2-ps1, Hsd17b12, Itgb1bp1, Jpt2, Klra18, Laptm4a, Lcn2, Lin7c, LOC100505027, Lsm5, Map1lc3a, Map2, Mgst3, Mrps16, Net1, Ngf, Npm3-ps1, Pdlim5, Pet100, Pfkfb4, Pfn1,
Prl2c2, Prr13, Psmb10, Ptms, Rab1b, Sat1, Scd2, Serf2, Stard3nl, Stk25, Stx7, Swi5, Tapbp, Tle5, Tmem120a, Tmem47, Tnfrsf11b, Txnrd1, Ube2c, Uqcc5, Urod, Vamp8, Vasp, Wdr83os, Ykt6,
Ywhag, Ywhaz, Znhit1

Down-regulated or lower (522):
Sertad3, Casp8ap2, Ythdf2, Zfp637, Nr2f1, Dusp1, Snhg17, Cdk5r1, Mat2b, Mad2l1bp, Zfp568, Zfp644, Oser1, Atxn7l3b, C030046G05, Cldn12, Ccnl1, Trmt10c, Ccl7, Tob2, Med7, Rnf19a, Zfp948, Hivep1, Klf2,
Pard6b, Nfkbie, Nrbf2, Dnm3os, Rnf34, Lmo4, Rnd3, Foxq1, 2410004B18Rik, Zfp281, Herpud1, Itprip, Gab1, Clk1, Dusp5, Rabggtb, Kmt2b, Zbtb1, Myc, Egr3, Rilpl2, Sox9, Cdk5rap1, Uspl1, Snhg12,
Jarid2, Bcl3, Vegfa, Irs1, Chaserr, Id2, Id3, Pom121, Rgs3, Brd2, Chka, Ubc, Setd2, Iffo2, Rasl11b, Dancr, Atf7ip, Nisch, Sde2, Plekho2, Trp53inp1, Tex10, Lfng, Cdca4, 9130221J17Rik,
Stk40, Rab33b, Arglu1, Sgk1, Lpar4, Dusp8, Npat, Cstf2t, Dlc1, Shb, S1pr2, Rel, Zfp647, Tigd2, Zfp574, Zfp955a, Vps37b, Pptc7, Ccn2, Gata2, Bhlhe40, Plk1, Efna1, Bach1, Dact1,
Bmp4, Zfp26, Plekhg2, Rundc1, Pcf11, Smg8, Fastkd5, Kdm6b, Kctd11, Ankrd1, Pcdh18, Rapgef2, Gtf2b, Skil, Clp1, Gem, Snord47, Utp3, 2210419D22Rik, Zbtb11, Slc33a1, Ythdc1, Mfap3, Wsb1, Spry1,
Mcl1, Rab9, Plk2, Ccng2, L3mbtl3, Cxcl10, Magi3, Zkscan17, Nuak1, Rfwd3, Rnd1, Zup1, Zfp871, Ccn1, Rab30, Zscan25, Tmem86a, Zfp715, Ccdc71l, Egr2, Klf6, Fbxo25, Nfkbiz, Zbtb7a, Zfp51,
Sprtn, Hic2, Chac1, Tmem165, Prdm2, Fam222b, Midn, Trps1, Zfp566, Ddit3, Nup62, Pdcd4, Fiz1, Fem1c, Haus3, Tanc1, Rab23, Rsrc2, Rpl12, Gm8801, Gm11651, Rbbp6, Trib1, Jun, Cdc42ep2,
Egr1, Cebpb, Pwwp3b, Cdt1, Dtwd1, Ier5, Zfp62, Mir100hg, Cry2, Arrdc3, Zbtb22, 5430404G13Rik, Usp42, Ccnt1, Brpf1, Tbx18, Arid5a, Fhl2, Kti12, Zmat1, Plcxd2, Fos, Vezf1, Hic1, Dnajb1,
Snhg26, Ints12, Axin1, Zfp639, Dcun1d3, Per1, Mier3, Id4, Sf3b3, Rap1gapos, Nuak2, Cttnbp2nl, Mogs, Ier5l, Mir1949, Phf23, Rhob, Rin2, Zfp869, GM19558, Adgrl2, Zfp622, Lpin1, Klf9, LOC100505088,
A430108E01RIK, Tbx3, Ngly1, Frat2, Zfand5, Prdm5, Smad6, Amotl2, Arid5b, Zfp110, Hps6, Clk2, Ppp1r18, Mgat1, Siah1b, Irf2bp2, Zbtb6, Slc30a6, Xbp1, Nr4a2, Siah2, Mrgprf, Tgif2, Abt1, Iqcb1,
Zfp623, Ctu1, Atf4, Hexim1, Epc2, Riox1, Fbxo30, Dusp10, Kmt2e, Lurap1l, Abl2, Zfp53, Zfpm2, Nr1d1, Snip1, LOC100504120, LOC100503146, Pim3, Foxc2, Adm, Pik3r4, Casc3, Dleu2, B3gnt9, Socs3,
Rack1, Pnrc1, Mirlet7d, Flnb, Rnf111, Nfil3, Zfyve26, Zscan21, Zfp866, Birc2, Zfx, Bbc3, Sertad1, Neat1, Fosl1, Epc1, Msl2, Enc1, Phf13, Id1, Ppp1r15b, Tdp2, Zfp212, Tnfaip3, Tsc22d2,
Pprc1, Klf10, Resf1, H1f0, Phrf1, Adamts5, Adamts1, Rgma, Ier2, Zfp7, Pip4p1, Gnl3, Zfp472, Zbtb10, Ifrd1, Gm5879, Gli3, Irf1, Zfp955b, Lysmd3, Tcim, Zfp36, Fzd2, Mir22hg, Zfp600, Pdcd2,
Filip1l, Trim13, Rad17, 3110001I22RIK, Hycc2, Fosl2, Nrg1, Csrnp1, Stard13, Cited2, Ptger4, D5Ertd579e, Snx33, Zfp260, Dusp16, Dbr1, Zfp189, Arid1a, Bcar1, Marchf7, Kctd15, Slc3a2, Zbtb35, Dyrk3, Kmt2a,
Irs2, Osr1, Zfp747l1, Taf1d, Gdnf, Sesn2, Kpna2, Noc2l, Tlr2, Med26, Ing2, Rcan1, Fbxo34, Ddit4, Nckap5, Tjp1, Msh6, F3, Fgf7, Spry2, Sp1, Klhl9, Tgif1, 1600012H06Rik, Zfp777,
Nab2, Phf20, Igf2bp1, Gadd45g, Tob1, Usp36, Zfp322a, Epha4, Slc38a2, Cbx4, Ifit2, Irak2, Ehmt1, Zbtb39, Zfp830, Snai1, Vps37c, Zbtb9, Zfhx3, Smad7, Irf2bpl, Trappc2b, Snhg16, Csrnp2, Btg1,
Zfas1, Zfp513, Zscan26, Mex3b, Adnp, Wee1, Atf3, Snhg1, Hps4, 9030405F24Rik, Cnksr3, Rhou, Mideas, Thap11, Zbtb2, Pals1, Prag1, Tns2, Lrig2, Tiparp, Ep300, Pabpc1, Etv3, Dnajb4, Psme3ip1,
Klf7, Nfkbia, Mir17hg, Mphosph8, Kif26b, Nsrp1, Cdc42ep1, Eif4a2, Zc2hc1a, Stil, AI837181, Papolg, Adnp2, Nedd9, Zfp267, H2ac23, Slco4a1, Junb, Fam53c, Sqle, Bdnf, Foxc1, Susd6, Asxl1, Zfp292,
Polr1c, Natd1, Nr4a1, Snai2, Gm4076, Yod1, Gon4l, Phlda1, Zfta, Cbll1, Shroom4, Tcf7l1, Mettl14, Sowahc, Gm2897, Hapstr1, Pdgfrb, Rbm15, Fbxl14, Zfp748, Trim59, Tmem11, 2410006H16Rik, Errfi1, Fam110c,
Flcn, Zfp960, Atoh8, Ubn1, Gadd45b, Ppan, Gas5, Gas1, Bcl2l11, Snx18, Zxdc, Foxg1, Ajuba, Zfp9, Fosb, Klf4, Btg2, A130088B03Rik, Smcr8, Tbcc, Plekhf1, Kdm3a, Ppp1r15a, Dusp6, 4921524J17Rik,
Nufip2, Cdc42ep3, Ier3, Clk4, Kbtbd2, Has2, Topors, Ifit1, Msl1, Ccl2, Nup50, Cltc, Dusp2, Zfp521, Sap30, Mnt, 9430025N12Rik, Zfp280b, Gm15085, Sirt1, Zfp655

Set: dactinomycin DB00970 mouse GSE5324 sample 2701
Study: GSE5324
